Experiment: IKZF3
Organism: Homo sapiens
Source: ChEA3 benchmark signatures
Content: genes that change after knockdown of a transcription factor in a lymphoblastoid line

Genes (600):
ATP6V1E2, MPZL1, AP2B1, ZBTB32, ST7L, RAB29, LCLAT1, IFITM2, SRRT, SLC25A42, UBE3A, TIGD5, AURKA, CRTAP, YARS1, MT1A, ANTXR2, MBD4, E2F8, SNHG1, AUTS2, RHBDF2, SIGLEC10, LINC00426, RIOK1,
PANX2, CHI3L2, WDHD1, MICB, CRYM, SHTN1, CTNS, DENND5A, ZNF350, DUSP6, IRF2BPL, TCN2, NLRP3, PSTPIP2, SLC25A44, VCAM1, ELOB, FAM117B, ZNF232, TBC1D9, MMP7, LAMP5, ZNF680, ADCK2, DACT1,
PBX3, IL18, ADNP, HARS2, GCNT3, FURIN, EIF5B, SLC6A4, CLIC6, ITGAX, BEX4, CDK5RAP2, ZMYM3, ZNF230, TMEM17, SERTAD2, UNC50, FTL, S100A9, PARM1, KIFAP3, DMC1, S100PBP, STAT2, SLC7A7,
MBP, PREPL, PRMT3, CNOT1, CTTN, OAF, IRF5, KCNH6, ZFP36, SND1, BLCAP, TMPRSS3, AIRIM, RABEPK, STAT3, RFWD3, HELLS, ATP2B4, FLOT2, STAMBPL1, PSAT1, PRC1, UFD1, FAT1, RFC4,
CERK, WTAP, VAMP5, GPATCH4, GRM8, TRIB1, PPP1R18, ABLIM1, GIMAP6, KAT6A, ZC3H8, LOC401127, SNTB1, PRMT6, CORO1B, TTC39C, SNHG29, KIAA1671, SETBP1, CTNNA2, BAIAP2L1, RNF115, CHPF, CXCL10, PARP14,
PTPRK, RBPMS2, SKAP1, DDIT3, TCEAL4, POLR2E, USP6NL, AIF1, ROCK2, PIGB, ST3GAL2, TIPIN, ITGA5, ARK2N, HERC1, LY6E, QTRT2, SNORA3B, FKBP15, TMEM51, LAP3, SIK1, FAM168B, ARHGEF6, MSL3,
C5orf15, SLC20A1, FOCAD, RBM4B, SQSTM1, IFI27, CYC1, TSPAN14, POLR1E, RAB20, NUB1, PAXBP1, MDFIC, CDH2, ADGRG5, LRRC31, ZNF691, GPR137B, HSD17B7, ZNF786, ZSCAN9, GPER1, CENPA, PCYOX1, TENT4A,
TRPV2, BSPRY, KLHL12, FILIP1, CDK1, CLK1, GALM, TFCP2, DHRS11, SLC25A25, ZNF526, PPM1D, APOL3, CDCA7, HMOX1, TTC23, ZNF260, CDK6, KRABD3, INO80D, UBAC2, NFE2L3, STAU2, CCDC34, YPEL2,
TRMT1, DIPK1A, TRAM2, NFKBIE, TST, MSRB1, SLC7A1, YIPF6, TGFBI, CAPS2, CDK5RAP3, CTDSPL, HGS, NPLOC4, IFNA2, ABHD6, CREBZF, SPRED2, JADE2, CYBRD1, MMD, ATG16L1, EEIG1, LGALS1, INPP4B,
FABP4, GBP6, SNX11, MAP4K1, ENTPD1, MYC, RAB8A, MOAP1, RGS2, WSB1, TSC22D3, LPGAT1, ADCY3, SIX3, TNFSF10, JAK2, IDH2, VEGFB, LIMA1, EHBP1, VRK2, CCL5, ZNF721, HPCAL1, A2M,
BMP2, PGAP2, KRT18, PYROXD1, FNBP4, NINJ2, CHLSN, OSBPL11, DPY30, BPHL, E2F2, WDR70, TNFSF4, STK3, TLCD1, CATSPER2, FAABTP, ZBP1, MYO1G, WDR4, PLS1, FAM30A, CIDEB, TNFSF13B, TTC27,
PLTP, GMNN, TNFSF14, LY86, GDF15, ITPR3, IRAG2, PHF13, MAGED2, RASA1, NQO1, TATDN3, ANKRD29, TNFRSF18, PCID2, CCDC134, PTGR1, CDK19, PRRX1, MIR106A, TIMD4, SLC16A10, SERPINE2, SLC18B1, ANKRD10,
CDC45, CXCR4, EEF1A2, SLC37A1, STXBP4, SLC3A2, MAPKAPK3, IKZF3, RNASE6, ZNF593, GFOD2, UGT2B7, RABAC1, LINC00174, TIPE2, CMKLR1, TSLIG3C, MTMR2, STARD13, CCL22, CXCR5, E2F4, NOP2, INHBE, LYLDT1,
ORC6, MIR155HG, EML3, AMOT, TP63, SFR1, CD226, FAAH2, PTP4A2, SECISBP2, ADGRG1, DUSP5, SERPINB10, PAPSS1, DDB2, PLAAT4, ZBTB20, PRKCD, H1-10, ACTN1, SGO1, TMBIM1, ZBTB46, PIMREG, CHKA,
IFITM3, IL13RA1, BMF, PRICKLE1, TNPO2, PPP1R11, SLC8A3, GATM, CADM1, PTPRG, PANK1, CARD16, LHX2, DNAJB6, CCDC125, CCR2, LRRC26, PHTF1, CXCL9, ZMYND19, CLC, HAUS2, COX6C, RFLNB, AIRE,
L3MBTL2, ECHDC2, NELFB, GRK5, RACGAP1, CD300A, COMMD3, PTGS2, LMOD3, RRAGB, USPL1, PBXIP1, CCNE1, LIN7A, ITM2C, MED17, ITGB5, STAT4, RGS16, VAMP1, MGAT3, LZIC, CD68, RPL17, PPP1R15A,
PLXDC2, DDX31, ICAM2, SNIP1, TPP1, GPR15LG, WRN, SLC8B1, HEMK2, CTSS, HNRNPA2B1, PNPT1, ANKFY1, C12orf57, FAM111A, LYRM1, PILRA, PTGER2, NCK1, ZFP36L1, HNF1B, TOR2A, CYB561A3, AXIN1, PLAUR,
MVP, ZNF876P, PPP2R3C, TXNDC12, PYCARD, IL4I1, CHRNA5, RAB38, PRTFDC1, PDE4C, FOS, RAP1GDS1, KAT6B, PRKCQ, HSD17B7P2, ARHGAP9, FHL2, TIPE3, ITGB7, CHSY3, MAP7D2, IL1A, TRAF3IP3, VCL, MAL,
ICOS, GIPC1, PDE4B, YPEL5, AP2S1, ZBED5, DHRS3, FLT3LG, TNS3, ST6GAL1, TXNIP, CHST15, EXOSC9, LRRC47, SEMA5A, MOXD1, VPS37B, REM1, SIL1, ATOSB, UBALD2, ZNF697, PGGT1B, EXO1, NR2C2AP,
SLC38A2, SYNPO2L, TRMT6, PINLYP, HBEGF, NARS1, ATP6V1D, GOLGA6L6, NIBAN2, C9orf40, PPIC, EMG1, LUZP1, SERPIND1, LARP4B, THOP1, EMX1, CCDC167, EIF3B, RASSF4, GNG7, SLC44A4, GPR84, ITIH5, ADGRE1,
HS3ST1, RLF, DUSP16, MUC1, VAMP2, NOL6, ITGA1, ZBTB48, RHOU, IL12A, KIF20A, ADRB2, STING1, CLDN15, ACKR1, FCER2, ITPK1, RBBP8, EIF4E2, SLC44A1, MCM6, TMEM132A, SLAMF7, FBXO7, PNKD,
GSX2, SH3BP1, PADI4, EGLN3, KIAA1328, BLVRA, TENT5C, FBXO33, ILDR1, CD27-AS1, PABPC1L, CRTC3, HPSE, BRAT1, RNF24, GATAD2B, C2orf42, TIMM10, IFIT2, SRSF2, TPST2, EVL, NSMAF, RASSF7, CCDC69,
GBP4, ARL6IP5, NR4A2, MCPH1, INTS6, U2AF1L4, NT5DC3, DDIAS, KRT3, PLA2G4C, ZSWIM4, PGS1, DOLPP1, PTCH1, LPAR2, POLB, PDLIM5, LAT2, LGALS3BP, REPIN1, CFAP119, CNDP2, LINC01915, TMOD1, TGIF1,
FKTN, FKBP1A, GNAI2, HLA-J, ATP11C, HAPLN3, MX2, SUPT4H1, BCDIN3D, REXO2, CEP85, MGLL, CHAF1B, ATG101, TP53INP2, TSPAN3, ZNF2, MAPK8IP3, GPR18, NOP58, NEURL3, IGFBP6, SETD1A, ZBED4, H1-0
